Organism: Homo sapiens
Source: Enrichr library Sciplex Drug Perturbation Signatures 2025
Set type: genes differentially expressed after treatment with a drug or compound
Resource: https://jaspar.elixir.no/

Up-regulated or higher (497):
ABAT, ABCA3, ABI2, ACBD6, ACSL3, ADGRG6, ADIPOR2, AFG2A, AGAP1, AGFG1, AGR2, AHNAK, AKAP13, AKAP8, AMZ1, ANKRD17, ANLN, ANO10, ANO6, APP, AREG, ARFGEF3, ARHGAP35, ARIH1, ARIH2,
ARL6IP1, ASTN2, ATP1A4, ATP5F1E, ATP6V1G1, ATXN3, BABAM2, BASP1, BCL2, BDP1, BMP7, BRCA1, BRD1, BRI3BP, BRIP1, BTBD1, CALM1, CALR, CAMSAP2, CANT1, CASP8AP2, CCDC125, CCDC138, CCDC14, CCDC170,
CCND1, CCNI, CD151, CD58, CD81, CDC42, CDPF1, CELF1, CELSR1, CELSR2, CENPB, CENPE, CENPF, CENPP, CEP350, CFAP44, CHD6, CHD8, CIB1, CLCN3, CLDN3, CLDN4, CLIP1, CLSTN2, CLTC,
CLU, COBLL1, COG4, COG5, COPB1, COPG1, CRCP, CSDE1, CSE1L, CSNK1A1, CSTPP1, CTSD, CUEDC1, CYB5B, DCAKD, DDB2, DDX55, DENND1A, DENND4A, DENND4C, DEPTOR, DHTKD1, DIP2C, DMXL1, DMXL2,
DNAH14, DPH6, DSCAM, DSPP, DST, DTD1, EDA, EEA1, EEF1D, EEF2, EEF2K, EEFSEC, EIF3B, EIF3H, EIF4B, EIF5B, ELF2, ENAH, ENOX2, EP400, EPHA4, EPRS1, EPS15, ERBB3, ERBB4,
ESRP1, EVL, EXOC6, F11R, FAM13B, FAM222B, FANCA, FANCI, FANCL, FANCM, FARS2, FBXL17, FGD4, FGF13, FLOT1, FTH1, FUBP3, FUCA2, FZR1, GALNS, GALNT6, GART, GATAD2B, GDI2, GDNF,
GLG1, GLYR1, GNA12, GNAS, GNGT1, GNPTAB, GOLGA4, GPBP1, GPHN, GREB1, GRIPAP1, GSE1, GTF2IRD1, HACD2, HACL2, HBS1L, HIPK1, HIVEP3, HM13, HMGCR, HNRNPUL1, HS3ST3A1, HSPA5, IDH3G, IER3,
IGF1R, INPP5B, INSIG1, IQANK1, ISOC2, ITFG1, ITGA2, ITGB4, ITPA, ITPK1, ITSN2, JADE2, KANTR, KARS1, KCNK6, KCTD20, KDELR1, KDELR2, KDM2A, KHSRP, KIAA1191, KIF13A, KIF15, KIF20B, KMT2A,
KMT2E, KNL1, KNTC1, KPNB1, LATS2, LCOR, LETMD1, LGALS12, LIMS1, LMBR1, LMNB2, LPCAT1, LRBA, LRCH3, LRP10, LRRC28, LRRFIP1, LSG1, LYPLAL1, LYST, MACF1, MAGI3, MAN1A2, MAP3K1, MAP4,
MAPKAP1, MARVELD2, MAST4, MBOAT7, MCC, MCCC2, MDGA2, MDM2, MDN1, MED13, MED13L, MED15, MELK, MESD, MFSD12, MGME1, MGMT, MGP, MICU1, MKI67, MLLT10, MOK, MRTFA, MSH3, MSL2,
MTDH, MTHFD1L, MYH10, MYL6, MYO10, MYO1D, MYO9A, MZF1, MZT2A, NAA25, NARS2, NCAM2, NCOA1, NCOA6, NCOR2, NDUFAF6, NELFCD, NEMP1, NIPBL, NONO, NOP53, NOS1AP, NR2F2, NRAS, NRG3,
NSMCE2, NT5C2, NUDCD3, NUSAP1, OLA1, ORC5, P4HA1, P4HB, PABPC1, PALS1, PARD3, PCNT, PCNX1, PDCD7, PDE4D, PDE8A, PDIA3, PDIA4, PDPR, PERP, PGPEP1, PHACTR4, PHIP, PIGX, PIK3C2A,
PIP4K2A, PLEC, PLXNA4, PLXNB2, POLR1A, POLR3B, POM121, PPIG, PPIP5K2, PPP1R12A, PPP1R13L, PPP3CA, PPP3CB, PPP6R3, PRDX5, PRICKLE2, PRKDC, PRLR, PRPF38B, PRR11, PRRC2B, PRRC2C, PSMB5, PSMD1, PSMD2,
PSMD6, PTPN1, PTPRF, PURA, PUS7, RAB1A, RAB22A, RAB31, RAB7A, RAD51B, RALGAPA1, RANBP17, RBL1, RBM47, RBMX, RERE, RERG, REV3L, RFC2, RGS6, RPL12, RPL15, RPL31, RPL4, RPL5,
RPL9, RPN2, RPRD2, RPS16, RPS17, RPS21, RPS23, RPS27, RPS29, RPS3, RPS6KB1, RPS8, RRBP1, SAP130, SCAF8, SCAMP2, SCAPER, SCARB1, SCD, SCMH1, SDK1, SEC16A, SELENOS, SEMA3C, SENP5,
SEPTIN9, SET, SETD2, SFXN5, SH3D19, SHISA9, SHROOM2, SIPA1L3, SLC1A5, SLC25A13, SLC25A24, SLC2A10, SLC35F5, SLC38A2, SLC39A6, SLC7A2, SLF2, SMARCA4, SMARCC1, SMARCC2, SMG1, SMURF1, SNRNP70, SNX24, SNX6,
SORT1, SPIDR, SPINT1, SPPL3, SPTAN1, SPTBN1, SPTLC2, SQLE, SRGAP1, SRMS, SRPK2, SRRM2, SSH1, SSH2, SSR4, STARD13, STAU1, STC2, STIL, STRBP, SUMF1, SYNCRIP, SYNE2, SYNGR2, TACC3,
TAF3, TAF7, TAOK1, TCF12, TCTN3, TENM3, TENT4A, TFF1, TGFBRAP1, THOC2, THSD4, TJP3, TMBIM6, TMCC1, TMED9, TMEM120B, TMEM164, TMEM168, TMEM178B, TMEM260, TMEM87B, TMSB4X, TMTC3, TOP2A, TPD52L1,
TPR, TPT1, TRAPPC8, TRAPPC9, TRIM28, TRIM33, TRIP11, TRPM7, TTC28, TTC3, TTI1, TUBA1B, TUBD1, TYW1, UBE2D2, UBE2G2, UBE2H, UBE2I, UBE4B, UBL4A, UBXN4, UCP2, USP34, USP36, USP9X,
VAV2, VGLL4, VRK2, WAC, WDR26, WDR70, WWOX, WWP2, XBP1, XPO1, XRCC5, ZBTB25, ZBTB37, ZDHHC20, ZFP36L1, ZMYND8, ZNF292, ZNF43, ZNF721, ZNF804B, ZNF862, ZRANB3

Down-regulated or lower (498):
SPATA2L, CHURC1, HECW2, GPR107, TSEN2, SLC24A3, MSH6, PACS2, GPATCH2, ELOVL1, CNKSR3, ARF1, ZBTB4, CSNK2A2, PRKCSH, PDZRN3, TBC1D8, GREB1L, USP13, DAG1, CUL4A, RPL8, PRKCH, ITGB1, TAF1,
FRYL, RALY, EML2, RHOBTB3, USP32, NIPAL2, AURKAIP1, EEF1A2, EZR, WIPF2, MKNK2, NEDD9, NRCAM, ATP2A2, MAPK8, RPL34, EXT1, GRHL2, PACS1, CTNND1, ZMYM5, TIAM1, JAK1, KYNU, ARID1B,
FNBP1, GAPDH, TAOK3, RRP12, ZSWIM6, SEC23A, UGDH, ZSWIM5, NELL2, COMMD10, NPAS3, CEP95, KITLG, SREBF2, ZBTB35, UTRN, TET2, AFF4, TMC4, LTAP1, ELP2, ZNF652, LYRM2, PSMA3, HMGB1,
UBL3, PKN2, HUWE1, TANC1, CTNND2, FBP1, CD44, BICDL1, AOPEP, KDM3A, SLC25A1, MXD4, KRT8, ATOSA, ENO1, CYRIB, RAB28, CACNA1C, SYT10, ERP44, ELOF1, UBE3C, FBXO34, PTPRG, STX12,
ANKIB1, MIDEAS, FOXO1, EIF4G3, BICD1, RIPK1, KRIT1, SYTL2, GIPC1, GNA14, YPEL3, SPIRE1, SIK3, OSBPL9, SLC35B1, RBM14-RBM4, EFNA5, KRT19, NMD3, CARMIL1, RPL19, SERGEF, ATP1B3, RPS6KA3, SEZ6L2,
KIAA1958, UBA1, EEIG1, PARP14, TMEM165, SEMA4D, NECTIN2, MRC2, STAT1, GNB5, MAPKAPK2, SCARB2, PLCB1, MEF2A, PPP4R2, SYNGAP1, CTBP2, ATP8B1, RNF115, NFYC, PMF1-BGLAP, IFI6, TRPS1, IGFBP5, PIK3R1,
USP42, TBC1D9, ARMC9, PPDPF, NIPSNAP1, EPHA6, RPS6, GPC6, PRKCI, MLLT3, RSBN1L, NCKAP5, NRIP1, SPTSSB, BAG3, ACTG1, EIF3A, CRK, UPF2, JUN, RFWD3, PARD6B, PKP4, ZCCHC7, KLF7,
MAML3, DDX3X, RPL7, RUNX1, ATP6V0E1, KLHDC3, DLC1, GTF2I, PCED1B, FN1, NUMA1, NCOA2, KDM3B, ZMIZ1, NUP58, VDAC2, CRYBG1, SPAG9, RPL30, SLC9A2, CLASP1, TGFB2, MORC2, CBFA2T3, NUP153,
VCL, WEE1, COX7A2, CERCAM, PBRM1, SNX29, TRAF3, KIAA1217, GRINA, TRA2A, MYO1B, LRPPRC, UBB, LMNA, NALF1, CA4, GNAI2, TPM4, SLC39A11, PNKP, FGF12, BCAS3, RLF, OFD1, PPM1H,
DAPK3, CCSER1, EMC3, DTNA, FLNB, MAP2K4, LRP1B, ABCC1, RABL6, SKIL, CSRP1, RNF103-CHMP3, ITPKC, MIS18BP1, SMAD5, USP54, TMPO, NCOA3, SLC38A1, MB21D2, ZBTB43, CCNC, CPA6, HPCAL1, SMC4,
SMARCB1, DCAF4, TBL1X, RPS15A, RAB14, ARHGAP24, IDH2, N4BP2L2, CLDN7, SPNS1, MTOR, SNTB2, ALCAM, ATF6, CDC42BPB, PIK3CB, BACE1, CDK7, H3-3B, CRTC3, CRIP2, NCOA4, HCFC1, ADCY1, ZNF217,
GPRC5A, H2AC6, NUP160, POTEF, GATA3, BCAS1, TBL1XR1, HIF1A, PPM1D, YWHAZ, HLA-E, SLC44A1, KPNA4, GRSF1, ACTR3B, PLOD2, CTTN, CRY2, CEACAM6, MED12, MYO1E, TANC2, CYP1B1, STAT3, ARF4,
FKBP4, TRIP12, SYCP2, DENND1B, MLXIP, RARG, REPS1, CAB39, LITAF, SLMAP, DOCK9, NSMCE1, BCAT2, NAV1, NPNT, TNPO1, NOP56, NR4A1, FNBP1L, NRBP1, GAN, TBCE, NHS, ARHGAP10, RAD21,
HELLS, EIF4E2, RACK1, RPL10A, TASOR2, TM7SF2, APOD, FZD6, TAX1BP1, NAALADL2, CD9, RNF213, SLC43A2, TCF7L2, RPL28, UBE2G1, MYO15B, AHI1, NDUFV3, ZMYM4, SMC5, RMDN1, RPL35A, LAMA5, SENP2,
ESR1, CREB1, ELAPOR1, TNRC6B, RAPH1, TNK2, DCAF10, KIF24, VMP1, UBE2D3, PTCD3, ARID4B, HSP90AB1, WWC2, VAV3, ARL15, DSTN, NLN, PHYKPL, ABTB2, CNOT4, BTBD9, ZMYND11, PTPRK, DDX56,
ANKRD27, MLPH, ERC1, PKIB, PBX3, MECOM, MTCL2, GOT2, LASP1, MTMR14, APPBP2, FKBP15, PSPC1, MYO6, MYH9, IPO11, BAZ1A, DDAH1, UTP14A, NACA, UBQLN1, MMP16, LARGE1, HDGFL3, ANKRD28,
PIP5K1A, NR6A1, HSPB1, KDM5B, BCAS4, ANP32A, UBA2, U2SURP, MAPK3, MYADM, H2BC5, XRCC6, DCDC2, KRT18, FUT8, CTCF, RFX7, SMYD3, RHEB, ANKH, OSTF1, CIZ1, ANK3, SULF2, ISG15,
LGALS3, RPL29, KIF3B, GALNT1, NMRAL1, GRN, ZMYM2, EIF2AK3, USF3, IRF2BPL, SLC25A2, SRGAP2, MALRD1, TMSB10, HDAC1, SQSTM1, UBR5, ZNF708, PPP1R13B, TMEM245, IFITM3, PCBD1, DAAM1, SEMA3B, DRAP1,
MTIF2, FIRRM, SETD5, FLNA, VPS13A, HOMER2, DPM1, ZNF451, ZNF106, ZC3HAV1, EIF1, TUFM, PALLD, COX5A, CLIC4, MAVS, PDS5B, ABCA12, SHLD2, ARFGEF1, BTRC, SCAF11, LDLR, SIL1, CTNNA1,
SEC22A, UBXN7, CXXC5, GLO1, WDPCP, ETF1, ALKBH1, TMEM150C, NRP1, TLK2, N4BP3, TPST1, ADAMTS19, APBB2, EIF3I, DDX50, ATRNL1, SIPA1L1, PLEKHA5, GNAQ, USP37, DNM2, KLF6

Set: MCF7 PF-3845 10NM 24H
